# GSE133903 Islets-vs-Pseduoislets Hs Islet

Organism: Homo sapiens
Source: Enrichr library Diabetes Perturbations GEO 2022
Set type: genes differentially expressed in disease samples or models against controls
Resource: https://appyters.maayanlab.cloud/#/Gene_Expression_T2D_Signatures

Up-regulated or higher (213):
AADAC, ACKR3, ACTA1, ADGRF5, ADGRL4, AK4, ALB, AMBN, AMY2A, ANGPT2, ANGPTL4, ANO2, APLN, APLNR, APOD, AQP12B, AQP8, ARL14, AVPR1A, BATF3, BCL6B, BCLAF1P2, BMP6, BRINP3, BUB1B-PAK6,
C1QL2, C4B, C4B_2, C7, CA9, CALCRL, CCDC177, CCL11, CCL18, CCL4L2, CD93, CDH5, CEBPD, CEL, CELA2A, CELA2B, CELA3A, CELA3B, CFAP126, CHRDL1, CHRDL2, CLDN5, CLEC14A, CLEC18C, CLEC1A,
CLPS, COXFA4L2, CP, CPA1, CPA2, CPB1, CSN3, CSRP3, CST2, CTRB1, CTRB2, CTRC, CTRL, CUZD1, CXCL12, CXCL17, CXCR4, CYP26A1, DCLK3, DDX3Y, DES, DIO2, DRC1, ECSCR, EGF,
EGR1, EIF1AY, ENKUR, EPO, ERG, ESAM, ESM1, EXOC3L2, FABP4, FCN3, FGA, FGB, FGFBP1, FGG, FGL1, FLT1, FLT3, FLT4, FOSB, FOXS1, GABRD, GDF10, GIMAP5, GIMAP6, GIMAP7,
GOLGA8O, GP2, GPC3, GPR4, GRAP, GRAPL, GSTA2, HOXD1, HSPA6, HTR3A, IL22RA1, IL32, IL33R, INHBB, IQCJ-SCHIP1, KCNK9, KDR, KLK1, KPNA7, LDHA, LGALS2, LPAR3, LRRC4C, LRRC70, LYVE1,
MMP10, MMRN2, MT1A, MT1E, MT1G, MT1H, MT1M, MT1X, MT2A, MT3, MYCT1, MYL4, MYPN, NCBP2L, NELL2, NIPAL4, NKX2-3, NKX6-2, NPPB, OR4N2, PECAM1, PI15, PLA2G1B, PLVAP, PNLIP,
PNLIPRP1, PNLIPRP2, PODXL, PRSS1, PRSS2, PTF1A, PTGDS, PTP4A3, PTPRB, RAMP3, RASL12, RBFOX1, RBPJL, REG1A, REG1B, REG3A, REG3G, RGCC, RHCG, ROBO4, RPS4Y1, S1PR1, SELE, SEMA3G, SERPINA3,
SERPINE1, SERPINI2, SFRP1, SH2D5, SHISA8, SLC10A6, SLC22A31, SLC38A5, SLC38A8, SOCS1, SOCS3, SOX17, SPINK1, STEAP3, SYCN, TAAR1, TCF15, TEAD4, TEK, TEX29, TF, TGM2, TIE1, TLL2, TLR9,
TMEM100, TMEM52, TNFRSF4, TREM1, TRPC6, TUBB3, TUBB6, USP9Y, UTY, VWF, WNT2, ZFY, ZSWIM2

Down-regulated or lower (196):
PURG, GFRA3, SAA2, TGM5, ISX, GREM1, LEFTY1, EXOC3L4, SLC13A1, SYNDIG1L, RDM1, FMO1, CDH15, MEF2B, CD28, SOX10, PRDM6, TNNT1, CXCL9, ABCB5, COMP, CEP55, ADGRG4, BIK, GSTM5,
PAH, COL10A1, ACOX2, EPGN, ANGPT1, RUMY3, NKAIN2, CDK3, HAPLN4, TREML2, LAG3, DLX2, ANKRD23, ENTPD8, PRSS35, TSPAN11, MAPK15, MKRN3, CCL22, LILRB5, MMP2, NOG, MMP11, CHI3L1, LILRB3,
CHRNB4, TPSD1, PLEKHS1, COL8A1, CHRFAM7A, MUC4, BGLAP, SCT, MMP8, FGR, MME, GUCA2A, SLC2A2, SAA1, SPATS1, MUC15, SOX2, PADI3, RSPO1, PDZK1, DBH, GALNT5, MMP12, BFSP2, HK3,
ALLC, CYP1A1, IAPP, FOXD3, ABCA12, TCL1A, CYP2S1, FUT6, TM4SF5, FAM184B, CPNE7, IZUMO1, NRK, ADGRF1, ASF1B, HLA-DRB5, SERPIND1, HTR2B, PYROXD2, VSIG4, GRIN3B, MAFA, HES5, UGT1A5, HSPB2,
FNDC1, KCNN4, CALN1, COL12A1, TMEM132B, NLRP2, ITGA11, NLGN3, STAB2, INSC, SLC5A4, TAS2R20, HAP1, SERPINA7, ADH6, CXCL14, SERPINA6, PBK, PLP1, SYT15, RRM2, CCL15, MKI67, SPRR1B, TSPAN1,
MMP3, BLK, BIRC5, TNFSF18, HMCN1, UGT1A1, TEKT3, DKK4, COL17A1, GABRG3, NPTX1, GZMA, PNPLA3, MYBPH, GSTT2, COL7A1, LRAT, ADGRL3, PPBP, CEACAM5, RPH3A, NHERF4, CEMIP, TMEM200B, BARHL1,
AOC1, UGT1A6, SI, AQP6, FOLR1, ESPN, ACOT12, FAIM2, FN1, OCSTAMP, DPYS, PMP2, AICDA, CGA, NKX3-2, FIBCD1, CEACAM7, WNT16, ST6GALNAC2, YBX2, UCN2, SCARA5, PIGR, CXCR6, RD3,
CRISP3, SPINK4, SIGLEC1, YPEL4, SLC30A10, LILRA3, TLR8, MEGF10, CYP24A1, OR11A1, DPT, NGFR, EREG, SLC38A3, ZCCHC12, GLI1, TCN1, PAX4, PON1, SOHLH2, CES1

Study: GSE133903
